Organism: Homo sapiens
Source: Enrichr library SysMyo Muscle Gene Sets
Set type: genes differentially expressed in disease samples or models against controls
Resource: http://sys-myo.rhcloud.com/

Up-regulated or higher (86):
- SLC35A3 (solute carrier family 35 member A3)
- GHR (growth hormone receptor)
- MAP9 (microtubule associated protein 9)
- PREX2 (phosphatidylinositol-3,4,5-trisphosphate dependent Rac exchange factor 2)
- MME (membrane metalloendopeptidase)
- ZYG11A (zyg-11 family member A, cell cycle regulator)
- TM2D1 (TM2 domain containing 1)
- LRRC58 (leucine rich repeat containing 58)
- LUM (lumican)
- ZNF85 (zinc finger protein 85)
- RP11-12G12.7
- ECM2 (extracellular matrix protein 2)
- ZNF117 (zinc finger protein 117)
- PTN (pleiotrophin)
- ZCRB1 (zinc finger CCHC-type and RNA binding motif containing 1)
- PENK (proenkephalin)
- DOCK9-DT (DOCK9 divergent transcript)
- RP13-60M5.2
- CLEC3A (C-type lectin domain family 3 member A)
- COA5 (cytochrome c oxidase assembly factor 5)
- COL8A1 (collagen type VIII alpha 1 chain)
- MINDY2 (MINDY lysine 48 deubiquitinase 2)
- DKFZP434J0226
- ANKRA2 (ankyrin repeat family A member 2)
- CCDC186 (coiled-coil domain containing 186)
- POLR2K (RNA polymerase II, I and III subunit K)
- DDX21 (DExD-box helicase 21)
- LDC1P (leucine decarboxylase 1, pseudogene)
- TNFRSF8 (TNF receptor superfamily member 8)
- SS18 (SS18 subunit of BAF chromatin remodeling complex)
- IMMP1L (inner mitochondrial membrane peptidase subunit 1)
- GCNT1 (glucosaminyl (N-acetyl) transferase 1)
- EMC2 (ER membrane protein complex subunit 2)
- RP9 (RP9 pre-mRNA splicing factor)
- RP11-5C23.1
- DMAC2L (distal membrane arm assembly component 2 like)
- SLC35A1 (solute carrier family 35 member A1)
- LEPR (leptin receptor)
- NEMF (nuclear export mediator factor)
- ANTXR1 (ANTXR cell adhesion molecule 1)
- CCDC178 (coiled-coil domain containing 178)
- DRD5 (dopamine receptor D5)
- RP11-63B19.1
- DPT (dermatopontin)
- ZNF91 (zinc finger protein 91)
- RAB28 (RAB28, member RAS oncogene family)
- GABPA (GA binding protein transcription factor subunit alpha)
- SPMIP5 (sperm microtubule inner protein 5)
- FGF14 (fibroblast growth factor 14)
- CREBZF (CREB/ATF bZIP transcription factor)
- OR51B6 (olfactory receptor family 51 subfamily B member 6)
- ADSS2 (adenylosuccinate synthase 2)
- RP11-775C24.3
- ZNF295-AS1 (ZNF295 antisense RNA 1)
- MGC16275 (uncharacterized protein MGC16275)
- ZCCHC10 (zinc finger CCHC-type containing 10)
- OGFRL1 (opioid growth factor receptor like 1)
- OR1C1 (olfactory receptor family 1 subfamily C member 1)
- OGN (osteoglycin)
- CIAO1 (cytosolic iron-sulfur assembly component 1)
- RNF39 (ring finger protein 39)
- AP000473.8
- KRABD5 (KRAB domain containing 5)
- CCDC7 (coiled-coil domain containing 7)
- POLK (DNA polymerase kappa)
- CTD-2337I7.1
- FOXN2 (forkhead box N2)
- KCNA5 (potassium voltage-gated channel subfamily A member 5)
- PURA (purine rich element binding protein A)
- MITD1 (microtubule interacting and trafficking domain containing 1)
- RP1-163M9.7
- GRIN3A (glutamate ionotropic receptor NMDA type subunit 3A)
- MIMS2 (mitochondrial inner membrane structural 2)
- UTP23 (UTP23 small subunit processome component)
- SNX2 (sorting nexin 2)
- AZIN1 (antizyme inhibitor 1)
- MIGA1 (mitoguardin 1)
- PHAX (phosphorylated adaptor for RNA export)
- PAPLN (papilin, proteoglycan like sulfated glycoprotein)
- CTA-280A3__B.2
- CIRSR (corepressor of RBPJ and splicing regulator)
- ZNF185 (zinc finger protein 185 with LIM domain)
- HNRNPL (heterogeneous nuclear ribonucleoprotein L)
- OMD (osteomodulin)
- PDE5A (phosphodiesterase 5A)
- PTPN20 (protein tyrosine phosphatase non-receptor type 20)

Gene list: MGS447 Human left ventricle post partum cardiomyopathy v healthy GSE1145
Study: GSE1145
